Organism: Rattus norvegicus
Source: Enrichr library DrugMatrix
Set type: genes differentially expressed in rat or human cells and tissues after a compound
Resource: https://ntp.niehs.nih.gov/drugmatrix/

Up-regulated or higher (288):
Abhd8, Abi1, Acox1, Acp5, Acta2, Actr10, Alox5ap, Amfr, Ankrd13c, Arf5, Arpc1b, Asic3, Atp1b3, Atp5f1a, Atp5mc1, Atp5mc2, Atp5mf, Atp5pb, Atp5po, Atp6v1a, Babam2, Bkgd, Bpgm, Bri3, C17h6orf62-ps1,
C1qa, C1qb, C1qc, C2, C3, Cacybp, Calm2, Canx, Ccl6, Ccr2, Cd1d1, Cd36, Cd44, Cd48, Cd53, Cd63, Cdc25b, Cdc50a, Cdipt, Cenpt, Cept1, Cfl1, Clec4a3, Clta, Cnn2,
Comt, Copb2, Cox18, Cox5a, Cox7b, Coxfa4l3, Cr1l, Creld2, Csrp1, Ctla2a, Ctsd, Ctss, Ctsz, Cxcl12, Cycs, Dars1, Dazap1, Ddx6, Dek, Derl1, Dhrs1, Dnmt1, Dstn, Dynll1, Eef1e1,
Eef1g, Ehd1, Eif3a, Eif3h, Eif4e2, Eif5b-ps1, Ewsr1, F5, Fbxl5, Fbxw5, Fcgr3a, Fech, Fermt3, Fgf9, Fgl2, Fhl1, Fkbp5, Foxa3, Gabarap, Galnt2, Gdi2, Ghdc, Glod5, Glul, Gp5,
Gripap1, Gsta2, Gstp1, H2ax, H2az2, Hacd2, Hmbs, Hmgb1, Hnrnpa1, Hnrnpf, Hnrnpk, Hopx, Hp, Hspa5, Hspe1, Id2, Ifngr1, Ifrd1, Ilk, Inhbe, Irak1, Irf7, Irf9, Itgb1, Ivns1abp,
Jchain, Kcna2, Kdelr2, Klf6, Pnp, Kmt5a, Krt15, Lamp2, Lbr, Ldha, Ldhal1, Lgals3, Lgalsl, LOC100910973, LOC120101643, LOC366772, LOC498277, Ltap1, Lyz2, Macroh2a1, Magt1, Mapre1, Mau2, Mki67, Mrpl18,
Mrpl27, Mtdh, Myh9, Nap1l1, Nap1l4, Napa, Ndel1, Ndufb5, Ndufb7, Ndufv2, Nedd4, Nedd8, Nek7, Net1, Nfe2, Nlgn2, Nme2, Nnt, Npm1, Npy, Nsa2, Nudt4, Numb, Orai1, Ostf1,
Oxr1, P4hb, Pabir1, Paics, Pcna, Pdcd6ip, Pdia3, Pdlim1, Pecr, Per1, Pgam1, Pgk1, Phb2, Plac8, Pnrc2, Pon2, Ppif, Ppp1cc, Ppp2r1b, Ppp6c, Prdx1, Prdx2, Prg2, Prkar1a, Prph,
Prps1, Psma4, Psma5, Psma6, Psmc2, Psmc4, Ptpn11, Ptprc, Pts, Qki, Rab27a, Rab5if, Rab6a, Rab8b, Rack1, Raly, Ran, Rbm3, Rbm8a, RBMXRT, Rfwd3, RGD1561181, Rheb, Rilpl2, Rnaset2,
Rnh1, Rpl10a, Rpl23, Rpl29, Rpl32, Rpl35a, Rpl6, Rps17, Rps19, Rps5, Rps6, Rps7-ps20, Rps8, Rpsa, RT1-Da, RT1-DMb, Sarnp, Sdf2l1, Sec11c, Selenbp1, Selenof, Selenop, Selenow, Septin5, Shmt2,
Slc16a6, Slc25a3, Snrpel1, Sod1, Son, Sptbn1, Srgn, Ssr2, Supt16h, Swi5, Sypl1, Tacc3, Tgoln2, Thada, Timm8a1, Tk1, Tln1, Tln2, Tmed10, Tmed2, Tmed7, Tmed9, Tmem14c, Tpm4, Tpp2,
Tram1, Tsc22d3, Ttyh3, Tuba1b, Txn1, Txnip, Uqcrh, Vdac3, Vim, Ybx1, Zfp36l2, Zfp638, Zfx

Down-regulated or lower (312):
Actl6a, Adgre5, Adora3, Adprs, Adrb2, Akr1a1, Akt2, Alad, Alas2, Alox15, Als2cl, Anapc11, Anapc15, Ankmy2, Ankrd10, Anp32e, Ap1s2, Ap2m1, Apoa1, Arhgap11a, Arl2bp, Arl4a, Arl5c, Arrb2, Asns,
Atg101, Atosb, Atp5f1c, Atp5mc3, Atp6v0b, Axin1, Azi2, B3GNT1, Bag6, Baz1b, Blk, Bnip3l, Bola1, Brpf1, Btf3, Btg2, Bud31, C1h9orf40, Carhsp1, Cbx5, Cd37, Cd74, Cdc45, Cdc5l, Cdk1,
Cdk11bl1, Cdr2, Cdv3l1, Cep85, Chd3, Chmp5, Cib1, Clk4, Cln6, Cndp1, Cnot10, Cnot8, Cnp, Cnppd1, Col10a1, Col1a1, Commd8, Cops4, Cops9, Copz1, Cpeb4, Creg1, Ctbp1, Cxxc5, Cyb5a,
Ddx54, Dennd4b, Dennd5a, Dhrs11, Dnajc9, Dync1i2, Dync1li2, Egln1, Eif2s1, Eif3g, Eif4g2, Eif5, Eva1b, Fam117a, Fam120a, Farsb, Fbl, Fbxo9, Fcf1, Fen1, Fip1l1, Flna, Fmnl3, Fn3k, Fth1,
Furin, Gars1, Gata1, Gda, Gemin2, Gle1, Gmfg, Gnb1, Golga4, Gpsm3, Gtpbp2, Guk1, Gusb, Gypc, H1f0, Haus4, Hbs1l, Hdac1, Hip1r, Hipk1, HIST1H4B, Hk1, Hmga2, Hmgn1, Hnrnpm,
Hspa8, Ibsp, Ifrd2, Imp4, Incenp, Ints13, Ip6k1, Itpa, Kansl2, Kat2b, Kcnn4, Kel, Kgd4, Khk, Kif15, Kifc1, Kmt5c, Larp7, Lcn2, Lcp1, Lig1, Lig4, LOC120102456, LOC679725, Lrg1,
Lyar, Lyl1, Lypla2, Maf1, Marchf6, Mat2b, Mbd3, Med25, Memo1, Mfn2, Minpp1, Mmp9, Mogs, Mpnd, Mpp1, Mrfap1, Mrpl28, Mrpl32, Mrps12, Mrps33, Mrps35, Msl1, Msl3, Msrb1, Mta2,
Mthfd2, Mvd, Myadm, Mybl2, Ncln, Ndufa3, Ndufa5, Ndufb11, Ndufb8, Nsun2, Nup210, Nup93, Pan3, Papss1, Park7, Pgap6, Pik3cd, Pip4k2a, Pip5k1b, Plekhg5, Pop7, Popdc2, Pphln1, Ppp1cb, Ppp1r9b,
Prc1, Prkd2, Prpf3, Prpf39, Prr14, Psmb3, Psmd13, Psmd2, Psme4, Ptp4a3, Ptpa, Ptpn18, Ptpn6, Puf60, Pum3, Pus1, Pygo2, Rab24, Rab4b, Racgap1, Rassf5, Rbbp6, Rbbp7, Rbm10, Rere,
Rexo2, Rfc1, RGD1564906, Rgs12, Rhog, Rmnd5a, Rnf10, Rnps1, Rpl10, Rpl12, Rpl21, Rpl39, Rps11, Rps15, Rps3a, Rsad2, S100a4, Sdcbp, Sdhb, Septin1, Serbp1, Serf2, Serp1, Sf3b2, Sfpq,
Sfr1, Sirt7, Skap2, Slc30a9, Slc38a2, Slc7a1, Slu7, Smox, Snrpb, Sparc, Spats2, Sptlc1, Srd5a3, Stap1, Stk38, Stmn1, Stmp1, Syk, Tada1, Taf4, Tarbp2, Tardbp, Tcp1, Tcp11l2, Tfrc,
Tjap1, Tmcc2, Tmem256, Tmem50a, Tmpo, Tomm22, Top1, Tprg1l, Tpt1, Trappc1, Trim27, Triobp, Trnt1, Tsc22d4, Tspan3, Ttc1, Tubb4b, Tubb5, Tyrobp, Uba2, Ube2b, Ube2j2, Ubl3, Ucp2, Urod,
Utp3, Vdac2, Washc3, Wbp2, Xpo1, Xpo7, Ybx3, Ypel3, Ythdf1, Ywhah, Zfand6, Zfp410

Gene set: Urethane-453 mg/kg in Water-Rat-Bone marrow-3d
